Organism: Homo sapiens
Source: CM4AI KOLF21J CRISPRi Gene Perturbation Atlas, Harmonizome

Up-regulated genes (229):
DNM3, STRC, LARP1, DDX46, TLR1, CYP2S1, PGM2L1, NCDN, TMEM64, SCGN, TBL2, DENND2A, MZT2A, C22orf42, TBX4, USP32, SPPL2A, MYOG, BFSP2, LMNTD1, KIF17, ACKR3, SPATA45, OR14A2, TEKT5,
MFAP4, SHLD3, TBC1D3B, ZNF777, MROH5, BTG4, TGM7, NRN1, RGS7, ABL2, MEP1A, PTPN22, TMOD4, MCMDC2, SPDYC, DOCK11, CDH17, CD96, LMOD2, SIGLEC5, SMCO1, PNMA6F, EFCAB3, CYP4B1, EMP1,
GNLY, EPHX2, ILF3, ST8SIA4, SAPCD1, CRHBP, PDZD9, SNTN, RAD51AP2, PTPRH, PCDHB13, CHIT1, FAM177B, RAB2A, MEGF8, TRPM1, TAPBPL, PADI1, SMIM35, EXTL1, SF3A1, USH1C, KLHL13, DMRTB1, SMAD2,
XPO5, KISS1, RAET1E, LPP, GPBAR1, ERVFRD-1, ATOH1, CCDC136, MYH13, NPAP1, HIVEP2, RTL9, CYP2A6, LY6S, TCF7L1, DHRS2, LAMB4, SLC25A34, ANKRD65, TEX29, TMEM235, FAM237B, FGFBP1, OR4E2, APOL6,
GALNT18, POSTN, DNASE2B, MORC1, CXCL2, KLHL34, TASP1, SPAG8, NPAT, TAOK2, CD177, VTI1B, PLA2G2C, GOLGA8M, CALHM5, ZXDB, LUC7L3, CCL25, GNRHR, TEX101, ARHGEF2, TMEM150B, SPINK7, CHGA, RCVRN,
COL6A6, LRBA, FGF6, OR4D9, MMP3, CFAP65, GPRC6A, MSL1, SLFN12, FMR1NB, PRRT4, ADGRL2, SENP5, TBC1D28, UNC93A, CLEC4D, SLAMF6, CDH5, GFRAL, DDX56, PCDHB7, COX8C, NCF4, APOA2, MMP12,
TMEM71, NR0B1, UNC5D, BCAT1, ADORA3, FAM153A, DNAAF8, BAX, CLEC18B, MYO1A, BACE1, SLC2A5, SLC6A1, GCNT3, TM4SF1, XPO4, SEL1L2, OSM, PRSS57, KCNK2, NLGN4X, HDAC4, PRKACB, TEX2, SLC66A1,
BTLA, ARHGEF15, ATF4, ANKS4B, APOF, DNAJC5B, SACK1G, FAT1, SPSB1, CFAP119, CPLX1, C2orf78, ARHGAP36, CD200R1, CXCL16, OXCT2, CNGB1, CCNA1, AP1B1, TANGO6, PADI6, TMEM217, ARMCX5-GPRASP2, RGCC, CALR3,
KCNJ1, STYXL2, C6, SPMIP9, CPO, CD19, SDR42E2, DBF4B, SPOCK3, SPACA9, SPATA9, OR52H1, SIPA1L3, KL, TYR, AQP4, AMBP, GRIA2, NUF2, CTBP1, JCHAIN, GRIP2, TG, PRR27, P2RX1,
SCGB1A1, VRK1, XAF1, SOHLH2

Silenced gene: KCTD5
